Organism: Homo sapiens
Source: BioGRID ORCS
Library: Extended Knockout Library (EKO) (CRISPRn, knockout, Cas9)
Format: Pool, positive and negative selection
Genes scored: 19029
Analysis: RANKS
Hit criterion: Score.3 (FDR) < 0.05
Study: Navare AT (2022), PMID 36305789

Hits (70):
- ARF1 (ARF GTPase 1): RANKS score -5.57
- RAB3GAP2 (RAB3 GTPase activating non-catalytic protein subunit 2): RANKS score -4.13
- DERL2 (derlin 2): RANKS score -3.62
- NPRL3 (NPR3 like, GATOR1 complex subunit): RANKS score -3.6
- PDIA6 (protein disulfide isomerase family A member 6): RANKS score -3.54
- SLC35E1 (solute carrier family 35 member E1): RANKS score -3.52
- DRG2 (developmentally regulated GTP binding protein 2): RANKS score -3.5
- DNAJC16 (DnaJ heat shock protein family (Hsp40) member C16): RANKS score -3.42
- MANF (mesencephalic astrocyte derived neurotrophic factor): RANKS score -3.41
- DNAJC3 (DnaJ heat shock protein family (Hsp40) member C3): RANKS score -3.4
- SZT2 (SZT2 subunit of KICSTOR complex): RANKS score -3.27
- YIPF5 (Yip1 domain family member 5): RANKS score -3.27
- RAB5C (RAB5C, member RAS oncogene family): RANKS score -3.17
- RBM26 (RNA binding motif protein 26): RANKS score -3.16
- UBE2G2 (ubiquitin conjugating enzyme E2 G2): RANKS score -3.06
- UBA6 (ubiquitin like modifier activating enzyme 6): RANKS score -2.89
- TMED10 (transmembrane p24 trafficking protein 10): RANKS score -2.87
- UFC1 (ubiquitin-fold modifier conjugating enzyme 1): RANKS score -2.85
- ALG12 (ALG12 alpha-1,6-mannosyltransferase): RANKS score -2.81
- ATP2B1 (ATPase plasma membrane Ca2+ transporting 1): RANKS score -2.79
- SEC61A1 (SEC61 translocon subunit alpha 1): RANKS score -2.77
- ODR4 (odr-4 GPCR localization factor homolog): RANKS score -2.74
- CSK (C-terminal Src kinase): RANKS score -2.74
- HSP90AB1 (heat shock protein 90 alpha family class B member 1): RANKS score -2.71
- ATG9A (autophagy related 9A): RANKS score -2.68
- CHD8 (chromodomain helicase DNA binding protein 8): RANKS score -2.68
- RBM14 (RNA binding motif protein 14): RANKS score -2.64
- RBM14-RBM4 (RBM14-RBM4 readthrough): RANKS score -2.64
- SEC63 (SEC63 protein translocation regulator): RANKS score -2.63
- DHX33 (DEAH-box helicase 33): RANKS score -2.61
- VKORC1L1 (vitamin K epoxide reductase complex subunit 1L1): RANKS score -2.6
- CNOT9 (CCR4-NOT transcription complex subunit 9): RANKS score -2.57
- CDK6 (cyclin dependent kinase 6): RANKS score -2.56
- INTS15 (integrator complex subunit 15): RANKS score -2.54
- ATXN7L3 (ataxin 7 like 3): RANKS score -2.54
- PTPN6 (protein tyrosine phosphatase non-receptor type 6): RANKS score -2.53
- DEPDC5 (DEP domain containing 5, GATOR1 subcomplex subunit): RANKS score -2.53
- PLAA (phospholipase A2 activating protein): RANKS score -2.52
- UBA5 (ubiquitin like modifier activating enzyme 5): RANKS score -2.51
- PSMC5 (proteasome 26S subunit, ATPase 5): RANKS score -2.5
- PRKAA1 (protein kinase AMP-activated catalytic subunit alpha 1): RANKS score -2.49
- CREB1 (cAMP responsive element binding protein 1): RANKS score -2.48
- ZPR1 (ZPR1 zinc finger): RANKS score -2.48
- TMEM131L (transmembrane 131 like): RANKS score -2.47
- ITFG2 (integrin alpha FG-GAP repeat containing 2): RANKS score -2.47
- PPP1R15B (protein phosphatase 1 regulatory subunit 15B): RANKS score -2.46
- ARGLU1 (arginine and glutamate rich 1): RANKS score -2.44
- CLPTM1 (CLPTM1 regulator of GABA type A receptor forward trafficking): RANKS score -2.43
- YBX1 (Y-box binding protein 1): RANKS score -2.38
- EZH2 (enhancer of zeste 2 polycomb repressive complex 2 subunit): RANKS score -2.35
- IER3IP1 (immediate early response 3 interacting protein 1): RANKS score -2.35
- RBM5 (RNA binding motif protein 5): RANKS score -2.33
- XPOT (exportin for tRNA): RANKS score -2.33
- XBP1 (X-box binding protein 1): RANKS score 2.54
- RBBP5 (RB binding protein 5, histone lysine methyltransferase complex subunit): RANKS score 2.57
- EIF2AK3 (eukaryotic translation initiation factor 2 alpha kinase 3): RANKS score 2.68
- KDELR2 (KDEL endoplasmic reticulum protein retention receptor 2): RANKS score 2.73
- HNRNPU (heterogeneous nuclear ribonucleoprotein U): RANKS score 2.91
- UBE3D (ubiquitin protein ligase E3D): RANKS score 2.94
- AHCYL1 (adenosylhomocysteinase like 1): RANKS score 2.95
- SLC30A6 (solute carrier family 30 member 6): RANKS score 3.61
- ERP44 (endoplasmic reticulum protein 44): RANKS score 3.74
- SAR1A (secretion associated Ras related GTPase 1A): RANKS score 3.81
- GALNT2 (polypeptide N-acetylgalactosaminyltransferase 2): RANKS score 3.82
- SEC31A (SEC31 homolog A, COPII component): RANKS score 3.95
- ARF5 (ARF GTPase 5): RANKS score 4.17
- SEC23B (SEC23 homolog B, COPII component): RANKS score 4.24
- ARFGAP1 (ARF GTPase activating protein 1): RANKS score 4.36
- ERGIC1 (endoplasmic reticulum-golgi intermediate compartment 1): RANKS score 4.42
- ARF4 (ARF GTPase 4): RANKS score 5.19

Screen: GBF1 Synthetic Lethal or Suppressor Genes in NALM-6, golgicide A (GCA) 4.0 µM
Hit genes with a negative RANKS score are synthetically lethal with GBF1 chemical inhibition|Hit genes with a positive RANKS score suppress sensitivity to GBF1 chemical inhibition
Cells: NALM-6 (Pre-B Acute Lymphoblastic Leukemia Cell Line)
Setup: Drug Exposure, 8 Days, golgicide A (GCA) 4.0 µM
Phenotype: response to chemicals
